ISRIB HEK293-T 200nM-1hr GSE65778
Homo sapiens, Enrichr library RNA-Seq Disease Gene and Drug Signatures from GEO

Study: GSE65778
Set type: genes differentially expressed between conditions of a GEO RNA-seq study
Resource: http://www.ncbi.nlm.nih.gov/geo/

Up-regulated or higher (497):
ACIN1 ACLY ACTB ACTG1 ACTR2 ADAR AHCY AK2 ALDOA ALKBH5 AMD1 AMOT ANKRD17 ANLN AP2M1 APEX1 API5 APLP2 ARF1 ARL5B ASPM ATF4 ATP1A1 ATP5F1A ATP5F1B
ATP6V1A AZIN1 BBX BCLAF1 BIRC6 BRD2 BSG BTF3 C19orf48P CALM3 CALR CANX CAPRIN1 CAPZA1 CBX5 CCT2 CCT3 CCT4 CCT5 CCT7 CDC27 CDC42 CDK16 CDK4 CDV3
CELF1 CENPE CENPF CFL1 CGGBP1 CHD4 CHTOP CKAP5 CKB CNBP CNOT1 COPA COPS3 CPNE3 CPSF6 CS CSDE1 CSE1L CSNK1E CSNK2A1 CTNNB1 CTPS1 DDB1 DDOST DDX17
DDX21 DDX39B DDX3X DDX5 DDX6 DEK DESI2 DHCR24 DHFR DHX15 DHX30 DHX9 DNAJC8 EEF1A1 EEF1B2 EEF1D EEF1G EI24 EIF1AX EIF2S3 EIF3A EIF3C EIF3D EIF3E EIF3G
EIF3I EIF3L EIF4A1 EIF4B EIF4G1 EIF4G2 EIF4H EIF5 EIF5A ENAH ENO1 EPB41 EPRS1 ERH ETF1 EWSR1 FAF2 FAM120A FAM199X FKBP4 FLII FLNA FLNB FOXC1 FTL
FUBP1 G3BP1 G3BP2 GANAB GAPDH GDI2 GLA GLO1 GLUL GNAS GNB1 GOLGB1 GPI GTF3C1 H1-2 H2AC11 H2AC12 H2AC13 H2AC18 H2AC20 H2AC6 H2AC7 H2AZ1 H2BC11 H2BC12
H2BC12L H2BC13 H2BC17 H2BC18 H2BC21 H2BC26 H2BC4 H2BC5 H2BP1 H2BP2 H3-3A H3-3B H3C10 H3C14 H3C15 H3C2 H4C11 H4C14 H4C15 H4C8 HACD3 HDAC1 HDLBP HEATR1 HEY1
HMGB1 HMGN2 HNRNPA1 HNRNPA2B1 HNRNPAB HNRNPC HNRNPDL HNRNPF HNRNPH1 HNRNPK HNRNPL HNRNPR HNRNPU HSP90AA1 HSP90AB1 HSP90B1 HSPA1B HSPA8 HSPA9 HSPD1 HSPE1 HUWE1 IARS1 ILF2 ILF3
IMPDH2 IPO5 IPO7 IPO9 IRAK1 IRS4 KARS1 KDELR2 KHSRP KIF5B KLHL15 KPNA2 KPNA6 KPNB1 KTN1 LARP1 LARP4 LBR LCOR LDHA LIN7C LMNB2 LRBA LRRC59 LUC7L3
MAT2A MATR3 MAZ MCL1 MCM3 MCM4 MCM5 MCM7 MDN1 MED13 MIF MKI67 MOB1A MORF4L2 MRPL37 MRPL42 MT-ATP6 MT-CO1 MT-CO2 MT-CO3 MT-CYB MT-ND2 MT-ND4 MT-ND5 MTA2
MTOR MTPN MTRNR2L12 MYH9 MYL6 NAA50 NACA NAP1L1 NASP NKTR NME1 NME2 NOC2L NOLC1 NOMO2 NONO NOP56 NUCKS1 NUCLEOLIN NUFIP2 NUP153 NUP155 NUP205 NUP98 NUSAP1
OAT OAZ1 OGT P4HB PABPN1 PAICS PANK3 PAPOLA PARP1 PCBP2 PFN1 PGAM1 PGK1 PHB1 PHB2 PHF6 PKM PLCG2 PLS3 PNISR PNN POLR2J3 PPIA PPP1CC PPP1R15B
PPP2R1A PRDX1 PRDX3 PRDX6 PRKDC PRMT1 PRMT5 PRPF38B PRPF8 PRRC2A PRRC2B PRRC2C PSMA4 PSMD8 PTBP1 PTBP3 PTGES3 PTMA PTP4A2 PTPN11 PUM1 PYGL PYURF RAC1 RACK1
RAD23B RAN RANBP2 RBBP7 RBM12 RBM25 RBM3 RBM39 RBMX RCC1 RCC2 RIF1 RNF40 RO60 ROBO1 RPL10 RPL11 RPL12 RPL14 RPL15 RPL17 RPL18A RPL19 RPL23A RPL24
RPL27 RPL27A RPL29 RPL3 RPL30 RPL31 RPL32 RPL35 RPL38 RPL39 RPL4 RPL41P2 RPL6 RPL7A RPL8 RPLP0 RPLP1 RPN1 RPN2 RPS11 RPS15 RPS15A RPS16 RPS17 RPS18
RPS2 RPS24 RPS26 RPS27 RPS3 RPS4X RPS5 RPS7 RPS8 RPSA RRM2 RSL1D1 RSRC2 SACS SCD SEC61A1 SERBP1 SET SF1 SF3B1 SF3B3 SFPQ SHMT2 SLC16A1 SLC1A5
SLC25A5 SLC25A6 SLC3A2 SLIT2 SMARCC1 SMC1A SMC4 SMG5 SNRNP200 SNRNP70 SNRPB SNX5 SPCS3 SPTBN1 SREK1 SRPK1 SRRM2 SRSF1 SRSF10 SRSF11 SRSF2 SRSF3 SRSF4 SRSF6 SRSF7
SSB SSRP1 ST13 STARD7 STIP1 STT3A SUMO2 SUPT16H SYNCRIP TARDBP TASOR2 TCOF1 THOC2 THRAP3 TKT TM9SF3 TMBIM6 TMED10 TMED2 TNPO1 TOMM20 TOR1AIP2 TPI1 TPR TPT1
TRA2B TRAM1 TRIM28 TRIP12 TTN TUBA1B TUBA1C TUBB TUBB4B TXLNA U2AF2 U2SURP UBA1 UBA52 UBAP2L UBB UBC UBE2D3 UHMK1 UQCRC2 USP1 USP22 USP9X VCL VCP
VDAC1 VIM WDR1 WDR43 WDR82 XPO1 XPOT XRCC5 XRCC6 YARS1 YBX1 YWHAB YWHAE YWHAG YWHAQ YWHAZ ZFR ZNF207 ZNF24 ZNF638 ZNF644 ZRANB2

Down-regulated or lower (498):
EXPH5, RP11-1023L17, PSMC6, HNRNPD, LSM4, TTI2, KMT2D, FBXO22, SULT1B1, NDUFAF8, UQCRB, RPS9, COL18A1, PTCH2, WDR4, SHISA9, BEND3, TMEM212, GJC1, GATD1, ORAI2, CNTNAP3, IRF2BPL, MRPS16, TXNL4A,
ZNF605, COX6A1P2, NPIPB9, ZNF483, VBP1, NSMCE4A, RP11-745O10, PPA2, BMS1P17, RPLP2, PSMC3IP, LETMD1, H4C2, SINHCAFP3, CEP95, ARL10, FAM228B, CCDC122, ZNF75A, ZNF8, NDUFB3, ZNF322P1, ADAMTSL3, TMEM45A, ODF2L,
JSRP1, P3H4, ANKRD18B, DNAAF2, PARP15, SIAE, DIAPH1, HMGB1P10, COX6C, PSG2, TYW2, AC240274, PROSER1, TCF23, ARRDC4, FAM241A, WNT5A, ALDH7A1, DPCD, PROSER3, ZNG1C, HSP90AB2P, MORC4, FIGN, ZFP30,
SF3B6, CACNB4, RPS6, FRK, KPNA5, RP11-98J23, PCGF6, H3P6, RP11-1415C14, TBC1D8B, ZNF283, ZNF382, UNC119B, GSTO2, PAGR1, CFAP54, HERC2P9, ACSL6, PRPSAP1, ZNF587B, TRIM22, RP11-603J24, METTL2B, PLEC, WDPCP,
RPAP2, KIAA1328, DRAXIN, C15orf40, UGGT2, ZNF321P, NPEPPS, LRPPRC, SANBR, EEF1A1P12, NBPF14, C5AR2, NEDD4, H1-3, NDUFA1, TRIM38, CH17-64J14, ZNF780B, RP11-561C5, SLC25A45, FBRSL1, RP5-1009N12, PSMD9, ARHGEF10, DHODH,
CTD-3074O7, BTBD9, MARVELD2, SLC35E3, LAMTOR4, C4orf36, UBXN2A, NME1-NME2, NBEAL1, HNRNPA3, CEP112, HPRT1, MSL1, CYSLTR1, FYCO1, CSF2RA, TSC22D3, CHURC1, LSM8, NEGR1, UTP18, PGM5P2, TRMT11, TOGARAM2, MYO3A,
TIPIN, AC004057, SNX18P3, DAPK2, ST8SIA1, PLEKHJ1, ASB3, GLOD4, FSIP2, RAB43, UQCRHL, RIMKLB, HMGN2P3, RGPD5, RPL36AL, RPL7, ZACN, ADAT2, LL22NC03-80A10, UQCR11, ZNHIT1, ANKRD52, COX7A2, ANKRD28, NABP2,
NBPF20, PTMS, C2orf81, RPL13A, SCD5, AC104534, PPEF2, NCOR2, EXOSC4, C9orf40, RP11-468E2, SCAF1, TRPS1, RAPH1, CYP3A5, OPHN1, TNK2, PPP1R3B, ANP32B, ATP5PB, TSPAN10, MRPL13, PHF13, MIOS, VWDE,
C5orf63, USP14, TAMM41, RP11-192H23, DPPA4, DYNC2LI1, RAB29, ZKSCAN3, LINC02210, DUS2, PEX5, RPS14, ZNF101, EIF2S2P4, RPS23P8, ALYREF, NDUFAB1, ARHGAP17, AHNAK, RIMBP3C, RPS27P29, GTF2I, VPS9D1, MRPL41, TLNRD1,
RP11-958N24, NDUFC2, ZC3H11D, TXNIP, PPA1, YIPF4, RP11-308D16, HES4, PHF21A, EXOSC8, HMGN2P5, CFLAR, METTL5, AC243587, RGS12, ANKRD36C, ABCC9, HDDC3, NRSN1, ANKLE2, NDUFC1, MNAT1, FGF23, GPR157, SOD2,
PIK3CB, PKNOX2, EIF4A2, CCDC90B, SPP2, PLCL2, TYMS, NIBAN3, CD99, RP11-44M6, ZSCAN2, NDUFB1, PRDM6, PDCD5, GCSH, SMN1, SMG1P4, TAF1D, MTRFR, SMG1P3, BLOC1S6, SMIM14, ADCY9, ZNF774, RPS20,
SELENOH, IGHVII-30-43, BBS5, NPHP3-ACAD11, FJX1, RP11-762I7, PDK1, PCDHA4, RRAGD, TMEM107, RPL41, AP000347, ZDBF2, RPS10-NUDT3, ING5, LRP8, HMGN1, FSBP, EEF1A1P5, HMGN3, ATP5MK, WDR31, WFDC1, COX17, MALSU1,
TMT1A, SETD1A, ZNF26, EIF4HP1, TRNAU1AP, RASGRP3, RPS25, PPP1R14BP3, MRPL23, RP11-176H8, ZNF747, NANOG, SREBF1, CRYZL1, NDUFB9, JADE1, EXOG, RARS1, CACNA1D, ZPR1, RFC4, PIGL, CLPX, ZNF383, CH17-258A22,
COL28A1, CHRFAM7A, GPM6A, ZNF554, SLC18B1, TFPI, SSTR2, NUS1, RPS27A, FTO, ANKRD36B, POM121, TMEM182, STC2, ITGA6, ANKRD36, RNF8, NDUFB6, NBPF9, PMS2P7, H4C1, PNMA1, FGF2, TNRC18, NMNAT1,
RREB1, SETD1B, ZC3H7A, LTBP4, DDIT4, LTBR, KCNK6, INSIG2, SPEN, MTFMT, H2BC6, TIMM9, MRPL16, PABIR2, AC004556, KCNE4, ZNF639, FASN, TRNT1, C3orf62, GLRX5, SPPL2A, IFT57, SALL2, OAZ2,
DHX33, ZNF277, DCUN1D5, RHEB, SSBP2, NAV3, UHRF2, STK33, CTB-63M22, CHD7, KMT2B, SLITRK5, ANKRD18A, H2AC21, RP3-403A15, ZNF354B, COX16, TVP23B, RPL13, FUT8, RP11-887P2, PPM1A, ERVW-1, RILPL1, CACNA1A,
ZFP64, RPL3P4, BLOC1S5-TXNDC5, RASEF, ATXN3, KDM5B, CLNS1A, HLA-V, ROMO1, ANTKMT, PALS2, H2BC27P, GNL3L, COL2A1, POM121C, ZNF827, RP11-1264N5, RNF145, ARHGAP11B, DBF4B, LMNB1, PTGR2, SMIM7, NDUFB5, ARL17B,
SH2D3A, TSLIG3C, ZNF814, CCT8, SLC25A33, UBE2Q2P1, RP11-252A24, RPS3A, RAI1, ZNF766, ZNF556, UQCRFS1P1, PROSER2, TCTN1, CCDC85B, MUM1, RPL21, ZNF891, SCAND2P, RPS10, HLA-DQA1, TRIM72, GPRIN3, ODC1, LSM12P1,
ATP9B, WNK2, IQCJ-SCHIP1, DHFRP1, RPS23, RGPD8, EEF1A1P9, COPS5, IFT25, RP5-864K19, MIPOL1, GEMIN6, HERC3, C12orf76, ZBTB8B, RP5-862P8, GSTO1, NPIPB4, ZNF70, TXN, BEX3, BTN3A2, ZNF665, IKZF3, BAHCC1,
COMMD1, SNRPE, IKBIP, PARP8, RPS6KA5, SACK1A, MPC2, ENTREP3, FBXO11, KLHL9, TIMMDC1, NOPCHAP1, ZNF721, RPL36A, RPS19BP1, YEATS2, UBOX5, FAM221A, EIF4BP7, BCL11A, LRRC57, MCF2L2, RSL24D1
